Organism: Homo sapiens
Source: Harmonizome dataset LINCS L1000 CMAP Signatures of Differentially Expressed Genes for Small Molecules
Set type: small molecule perturbation
Association: gene-small molecule associations by differential expression of gene following small molecule perturbation
Measurement: gene expression by L1000 assay

Increased expression (77):
CBLB, LRRC17, ZNF91, CA12, TFPI, RGS1, TM4SF1, F2RL1, ADAM12, SOX4, FCGBP, DUSP6, TMT1A, TJP2, SPOCK1, NTRK2, FUT9, BAALC, CCNG2, VCAN, HBP1, GPM6B, SAT1, NOTCH2NLA, ABCC3,
C2CD2, FBN1, COL5A1, DHRS2, CHI3L1, CDKN1A, LHX2, GADD45A, SOX9, TTC3, PEG10, 1060P11.3, KLHL21, NRN1, FHL1, NFIB, ADD3, ADAMTS5, BICC1, FOXG1, GOLT1B, CHEK2, GNAI1, TGFBR2, HES1,
ADGRL2, EGR1, ATF3, SRGN, GADD45B, SRPX, CCN2, SULT1C2, PLPP3, MAFF, IFI6, ID4, KLF6, SYNM, H1-2, VTCN1, GATA3, F13A1, DSP, STX1A, SESN1, NT5E, LOX, ANGPT1, MMD,
SGCE, HLA-DQA1

Decreased expression (44):
- ADGRG2 (adhesion G protein-coupled receptor G2)
- ADRB2 (adrenoceptor beta 2)
- ALDH1A1 (aldehyde dehydrogenase 1 family member A1)
- CACNA2D2 (calcium voltage-gated channel auxiliary subunit alpha2delta 2)
- CD3D (CD3 delta subunit of T-cell receptor complex)
- CD81 (CD81 molecule)
- CDC25A (cell division cycle 25A)
- CDC50B (cell division cycle 50 P4-ATPase accessory subunit B)
- CEACAM6 (CEA cell adhesion molecule 6)
- CHAC1 (ChaC glutathione specific gamma-glutamylcyclotransferase 1)
- CTSH (cathepsin H)
- CYB5R2 (cytochrome b5 reductase 2)
- CYP2B7P (cytochrome P450 family 2 subfamily B member 7, pseudogene)
- CYP4B1 (cytochrome P450 family 4 subfamily B member 1)
- DDIT4 (DNA damage inducible transcript 4)
- EPB41L3 (erythrocyte membrane protein band 4.1 like 3)
- ESR1 (estrogen receptor 1)
- FOLR1 (folate receptor alpha)
- FYB1 (FYN binding protein 1)
- HOXC6 (homeobox C6)
- HSPA1A (heat shock protein family A (Hsp70) member 1A)
- IFITM1 (interferon induced transmembrane protein 1)
- IL7R (interleukin 7 receptor)
- ITK (IL2 inducible T cell kinase)
- LAMA3 (laminin subunit alpha 3)
- LAMP5 (lysosome associated membrane protein 5)
- LCK (LCK proto-oncogene, Src family tyrosine kinase)
- LEF1 (lymphoid enhancer binding factor 1)
- LSM5 (LSM5 homolog, U6 small nuclear RNA and mRNA degradation associated)
- MALL (mal, T cell differentiation protein like)
- MAP7 (microtubule associated protein 7)
- MEIS1 (Meis homeobox 1)
- MSMB (microseminoprotein beta)
- NR2F6 (nuclear receptor subfamily 2 group F member 6)
- PCP4 (Purkinje cell protein 4)
- PODXL (podocalyxin like)
- REEP1 (receptor accessory protein 1)
- RGS5 (regulator of G protein signaling 5)
- SCGB1A1 (secretoglobin family 1A member 1)
- SERPINB9 (serpin family B member 9)
- SFTPA2 (surfactant protein A2)
- SHC1 (SHC adaptor protein 1)
- SKP2 (S-phase kinase associated protein 2)
- SNRPF (small nuclear ribonucleoprotein polypeptide F)

Gene list: BRD-K12184916_NVP-BEZ235_HS578T_3_h_0.04_um
